Gene set: Riluzole
Species: Homo sapiens
Database: Enrichr library LINCS L1000 Chem Pert Consensus Sigs
Set type: genes differentially expressed after treatment with a drug or compound
Resource: https://maayanlab.cloud/sigcom-lincs/#/Download

Up-regulated or higher (245):
SSBP2, LOXL2, CCL20, C1QBP, RASA1, RAB40B, APOBEC3A, CKB, DLX5, DLC1, SOX11, FAM171A1, SELENOP, IGSF3, RCAN2, PMM1, KCNK3, SLC16A4, ANPEP, EREG, ADM, PLK1, SPRED2, PDGFC, CDH6,
SERPINI1, IDO1, HLTF, SLC25A14, GPX7, CXCL10, ID3, UBE2E3, MEIS1, NREP, CAMK2N1, ROCK2, CHI3L2, FLG, FABP5, LOX, RPS5, INA, COA3, VPS72, TLE4, PBLD, MRPL12, NEK7, ITGAE,
SMARCA4, KANK1, ACTB, NLRP2, RRS1, NETO2, ZSCAN18, PLEKHA5, FOCAD, THY1, ZNF512B, COL4A6, ASPH, WASF1, SON, GLIPR1, UGT2A3, CCL2, HNRNPH3, HAS2, BTBD3, MYCN, HNMT, LIMA1, GBP1,
SMARCA1, LMNB1, EPHX2, SERPINB2, HDGFL3, CST3, S100B, EHBP1, TAGLN3, DENND5A, PADI2, ENPP2, COL4A5, CDK2AP1, PFKL, SLC16A1, PSRC1, IMPA2, PI3, GAS2, PCLAF, JPT2, AUTS2, TRMT13, GNAS,
P2RY14, NUP62, RPS4Y1, APOBEC3B, DKK1, LZTS1, DNAJC22, PXMP2, MRPL15, PEG3, TARBP1, PPP1R3C, CA2, UBE2V2, CA12, NCAM1, TYMS, ITGA4, SMAD1, CHEK1, HPF1, ANP32A, TOX, LGALS2, DEFB1,
PKM, KRT6A, NRP1, F13A1, TNFRSF11B, PGBD5, PLCB1, IFRD2, ELP1, MMP8, TNS3, VCAN, TOP2A, CADM1, GRIA2, UBE2C, ACTR3, PENK, CSE1L, IGFBP5, CTPS1, NUSAP1, DHTKD1, SST, IL1B,
SIRT3, CIT, IARS2, NKX2-2, PROM1, SCG2, HOXB7, BAMBI, EMX2, TFPI2, KDM5D, CD164, NVL, TASOR, TMEM45A, TREM1, GGH, SLC4A4, TIMM22, CSTA, KRT10, PLAGL1, NID2, PRKCA, THOC7,
PDZD2, LAMC1, CHMP4A, NID1, TIMM8B, CCNA2, HACD2, MPRIP, APLP1, GNAI1, CD200, HLA-DRB1, IGFBP3, LAMB1, IVNS1ABP, CDC20, ABCC4, HDDC2, SCG5, PLXNA2, ADD3, CNN3, DLK1, ZIC1, EZH2,
CCNB2, NDN, BIRC5, AFP, DYNC1I1, NISCH, LTF, MARCKS, TACC3, CYTL1, ETV1, CLDN10, PAFAH1B1, KLHL9, PRKAR2B, SLC3A1, MCM4, MFF, CENPF, WIPF1, NEO1, CCND1, PSD3, ID1, KIF20A,
RNF144A, MIS18A, CD74, RTN1, SH3GL3, GATM, S100A7, HBD, ANK3, AKR1B10, DIPK1A, KIFAP3, ANP32E, MUC16, PLEKHA1, NPR3, BPHL, THBS1, GSAP, HLA-B

Down-regulated or lower (246):
ABHD2, ABHD4, ACAT2, ACP5, ACSL1, ACSL3, ACTG2, ADGRE5, ADH1B, ADIRF, AGR2, AKAP12, ALCAM, ALDH1A3, ALOX15B, AMDHD2, ANOS1, ANXA2, ANXA5, APOC1, APOD, AQP1, ARL4A, ARMCX3, ATF3,
BGN, BLNK, BLVRB, BMP6, BRD2, C4BPA, C4BPB, C7, CAPG, CCL21, CCN2, CD52, CD55, CD9, CDKN1A, CEACAM5, CERS4, CES1, CFD, CFH, CHI3L1, CHPT1, CLDN5, CLU, CNDP2,
COL10A1, COL14A1, CSRP1, CTH, CTSF, CTSK, CUTA, CXADR, CXCL14, CXCL8, CYB5R1, CYBA, CYP1B1, CYP4B1, CYP51A1, DDIT3, DES, DHCR24, DHCR7, DHRS2, DNAJB1, DNAJB9, DPEP1, DPYSL3, DUSP5,
DYRK3, E2F2, EBP, EEF1D, EIF4G1, ELOVL5, EMP3, FABP4, FADS1, FADS2, FASN, FBP1, FCRL2, FDFT1, FDPS, FGD6, FILIP1L, FKBP5, FTH1, GADD45A, GADD45B, GALNT6, GATA6, GDF15, GEM,
GLA, GLUL, GNPDA1, GPNMB, GPRC5A, GREM1, GUSB, HBP1, HEXB, HK2, HMGCR, HMGCS1, HMOX1, HOMER1, HOPX, HS3ST2, HSD17B6, HSD17B7, HSPA1A, HSPA6, HSPB8, IDH1, IDI1, IER5, IFI30,
IGF1R, IL7R, INSIG1, INSR, IRS2, ISG20, ITPR3, KIAA0040, KIF14, KLF5, KLHL24, KRT18, LGALS1, LGALS4, LIPG, LMO3, LMOD1, LPIN1, LRP8, LSS, MAGEA1, MAGEA12, MAGEA3, MAGEA6, MAPKAPK2,
MGP, MICB, MKNK2, MNAT1, MSMO1, MT1G, MT1H, MT1X, MTUS1, MXRA7, MYH11, NANS, NEU1, NFATC3, NFKB2, NOTCH1, NPC1, NSDHL, NTRK2, NUPR1, OLFM4, OSER1, OSR2, PALLD, PDGFRL,
PIK3IP1, PIP, PIR, PLA2G2A, PLAAT3, PLIN2, PPL, PRELP, PTGIS, PTGS2, QPRT, RAB11FIP1, RAB29, RAB9A, RDH11, RGS2, RRAGC, RRAGD, SAP30, SAT1, SC5D, SCD, SCGB1D2, SCGB2A2, SDC4,
SEMA6A, SEPHS2, SERINC5, SFRP4, SGK1, SLC12A2, SLC19A2, SLC2A6, SLC31A2, SLC34A2, SLC38A1, SLC43A3, SLC46A3, SLC7A8, SOAT1, SORD, SPINK1, SPP1, SPSB1, SQLE, SQSTM1, SRGN, STK26, STX3, SULT1C2,
SWAP70, SYBU, SYNM, TBX3, TCF7, TFRC, THBS2, TIPARP, TM4SF1, TMT1A, TPD52, TPST2, TSC22D3, TTC39A, UCP2, UPP1, VAT1, WBP2, WDTC1, XBP1, ZNF586
